T-Cells Infants Food Allergy GSE114065 1
Homo sapiens, Enrichr library RNAseq Automatic GEO Signatures Human

Study: GSE114065
Set type: genes differentially expressed between conditions of a GEO RNA-seq study

Up-regulated or higher (250):
ZNF33B, MAGED2, IPCEF1, N4BP2L2, BRD1, ZNF44, R3HDM4, SMURF2, ZNF781, UXS1, SEMA4C, SIGIRR, CCM2, CALCOCO1, CEP68, CYB561D1, DYRK2, EPB41, NLRC3, SORL1, ZBTB18, YPEL2, FYB1, CLN5, ING4,
TBC1D20, CAMSAP2, HERC1, SYNRG, ITM2B, NOL4L, CHMP7, RASGRP2, IGF1R, ACSL6, SELPLG, SNX29, ZBTB4, OSBPL2, VAMP2, ZNF101, RP11-701H24.9, AMIGO1, LY9, TBC1D10A, GIMAP7, PARP8, SLC46A3, BIN2, TOM1L2,
MAP3K3, MTMR3, KIZ, ZFP14, PCMTD1, ZNF540, TSPAN14, RASA2, UBL3, RICTOR, SULT1B1, FBXO25, SGK3, SSBP2, C2orf68, CCDC69, CDC25B, LIMD2, IL6ST, PTPN4, SLC44A2, PRR12, CREBRF, NUAK2, MSL3,
MLXIP, CRTC1, PRRC2B, YPEL3, SLC35E2B, PBXIP1, HBP1, MXD4, LDLRAP1, CERK, SETD1B, KPNA5, TECPR1, GRAP, TMEM50B, PNPLA2, PLCD1, RBL2, PRMT2, ATG16L1, ARHGAP12, SLC8B1, ZNF383, SYNE1, IL24,
TCF7, CRLF3, ZNF671, BRWD1, CRBN, NLRP1, LRCH4, ZNF549, ATOSA, SLC12A6, INPP4A, FAM8A1, RNF103, TMEM63A, PLEKHM1, ZNF226, GLG1, FBXO3, CTB-133G6.1, TRIB2, RNF44, KLHL36, DEF6, CLK4, PPP1R13B,
BCL9L, ZNF862, RCAN3, ADA2, MARF1, RP11-564A8.4, DET1, FGD3, ERO1B, SLC49A4, C16orf54, ZNF815P, APBB1, PHF1, DENND5A, PLCL1, ZNF792, ARHGAP45, CAMK4, ZNF10, CBFA2T2, DGKD, CSGALNACT1, NAPEPLD, PIK3IP1,
PCMTD2, ZMYND11, ADPRM, P2RY8, KLHL24, PLEKHA1, KANSL1L, DAGLB, GARRE1, DOCK9, IRS2, CDR2, FCMR, FHIT, ZBTB20, PDE7A, GIMAP2, GPCPD1, CTC1, MBTD1, MAN1C1, TGFBR2, CRY2, LRIG2, SAP30L,
HS3ST3B1, IL6R, RETREG3, LIMK2, AGO4, ARHGEF18, WDR37, EPHB6, ZNF345, RFFL, HSDL1, KLF7, USP21, EPC1, AKTIP, KDM2A, KLF12, ATM, TNRC6C, THEM4, DNAJC16, ASH1L, APPL2, PHC3, SNRK,
TCP11L2, CASP8, TSPAN18, KLF3, CYTH1, GIMAP1, DGCR2, COQ8A, MAML2, ZFTRAF1, SENP7, SERINC5, MGAT4A, ITGA6, GCNT4, CTD-2207O23.3, SMARCA2, ABTB1, STK38, ZNF776, TADA2B, ARHGEF11, IL7R, MTURN, ZNF419,
GPRASP1, APBA2, TNFRSF10A, AC006978.6, MTERF4, CREBBP, RAPGEF6, CBX7, ZNF225, STARD3, EEIG1, RASSF3, MBTPS1, TMEM204, STARD5, IL17RA, TPRG1L, ARRDC2, TPP2, SUN2, VIPR1, ITPKB, CDC14A, NR1D2, RIPOR2

Down-regulated or lower (250):
AAGAB ACACA ACAT1 AHCY AHCYL1 AK2 AK6 ALAS1 ALDOA ALYREF ANP32E APOBEC3C APOO ARPC5L ATAD2 ATP2C1 ATP5F1B ATP5F1C ATP5MC3 BCCIP BCL2L1 BHLHE40 BLM BNIP1 BRCC3
BYSL C19orf48P C4orf46 CCDC43 CCDC47 CCND2 CCT5 CCT8 CD109 CD69 CDK4 CDK6 CENPH CENPO CHCHD2 CKS1B CLDND1 CLIC1 CMC2 COX5A CPOX CSNK2B CSTF2 CYCS DCTN6
DCTPP1 DCUN1D5 DDIT4 DLD DPP3 DRG1 DUT EBNA1BP2 EEF1E1 EIF2B3 EIF2S1 EIF4A1 EIF5B EIPR1 ELOC ENO1 ETF1 ETFA FANCI FARSB FEN1 FKBP1A GAPDH GART GGCT
GINS4 GLRX3 GPD2 GPI GPN3 GRK3 GTPBP4 HK2 HMGA1 HMGB2 HNRNPAB HNRNPLL HSP90AB1 HSPA9 HSPD1 HSPE1 IL2RA IL2RB ILF2 IPO5 IRF4 KPNA2 LDHA LMNB1 LMNB2
LONP1 LRRC42 LSM12 LSM4 LTA LYAR MAD2L1 MAPKAPK3 MCCC2 MCM2 MCM3 MCM4 MCM6 MGME1 MIX23 MLH1 MRPL11 MRPL13 MRPL17 MRPL35 MRPL37 MRPL39 MRPS15 MRPS35 MRTO4
MTCH2 MTHFD1 MTHFD2 MTX2 MYO1G NAMPT NASP NDFIP2 NDUFAB1 NDUFAF2 NFKB1 NME1 NOP16 NUCLEOLIN NUDCD1 NUP107 NUP155 NUP37 NUP58 PAICS PCK2 PCNA PFKP PGAM1 PGM2
PHF6 PINX1 PKM PLOD1 POLA1 POLA2 POLD3 POLR2H POMP PPAN PPAT PPIA PPIF PRDX3 PRIM2 PRMT5 PRPS2 PSMA1 PSMA2 PSMA3 PSMA4 PSMA6 PSMB2 PSMD11 PSMD12
PSMD14 PTPN7 PUM3 RAB11FIP1 RACGAP1 RAD18 RAN RANBP1 RARS1 RBM17 RFC2 RFC3 RFC5 RPA3 RPF2 RPL26L1 RRM1 RUVBL1 SAE1 SAMSN1 SFXN1 SFXN4 SHMT2 SIAH2 SKA2
SLC16A1 SLC1A5 SLC39A14 SLC39A8 SLC43A3 SMC2 SNRPA SNRPB SNRPC SNRPD1 SNRPF SNRPG SPRYD7 SRPK1 STARD4 STAT3 STIP1 STOML2 SYTL3 TCF19 TFDP1 TFRC TIMELESS TIMM17A TIMM23
TIPIN TMEM106C TNFAIP3 TOP2A TPI1 TPM4 TSR1 TUBA1B TUBA1C TUBG1 TXN TXN2 TXNDC17 UBE2S UCHL5 UNG UTP4 VDAC1 VDAC2 WARS1 WDR12 WDR76 YWHAE YWHAG YWHAH
